Organism: Mus musculus
Source: Enrichr library HDSigDB Mouse 2021
Set type: gene signatures collected for Huntington's disease research
Resource: https://www.hdinhd.org/

Genes (152):
Abhd15, Ahi1, Ankrd37, Anln, Aqp11, Arglu1, Arx, Atad2, Atp1b3, Atxn7, Auh, Azi2, B4galt2, B4galt6, Basp1, Bcl6, Casp1, Ccna2, Ccnd2, Cdc27, Cebpd, Cep83, Cep97, Chic2, Chrna7,
Cisd1, Clcn4, Coq10a, Crbn, Crem, Cript, Cyld, Dact1, Dclre1b, Dll1, Dsn1, Eaf2, Egln1, Ell2, Ercc5, Esyt1, Etv5, Fam13a, Fam72a, Fhdc1, Frmd5, Fth1, Gab1, Gclc, Gclm,
Gfpt1, Ggps1, Gls, Gng7, Gpr39, Heca, Hectd2, Hells, Hhex, Hivep1, Hnrnpdl, Htt, Irf2bpl, Irs1, Jak2, Kcnn3, Kdm4c, Klhdc9, Lactb2, Lnpk, Lpar6, Magee1, Map1lc3b, Map3k2, Mbd5,
Med21, Mfsd6, Mllt3, Mn1, Mov10l1, Myo5a, Myo5c, Nap1l2, Nap1l3, Nfatc1, Nfe2l2, Nhlrc3, Niban1, Nptx1, Nr2c2, Numbl, Ocln, Ogfrl1, Pank1, Papolg, Pappa, Pcgf5, Pcyt1b, Pde4d, Phospho2,
Pip4p2, Pir, Ppp3r1, Ppp4r2, Prnp, Prrt2, Psen2, Ripk2, Ripor3, Rnf152, Rnft1, Rpgr, Rplp1rt, Rps6ka6, Rtn4, Sash1, Saysd1, Sdcbp, Sec62, Secisbp2l, Serpinb8, Sgpp1, Sgtb, Sh3bgrl2, Slc17a5,
Slc25a26, Slc25a27, Slc31a1, Slc7a11, Smad2, Smc2, Smim14, Snapc3, Sntn, Sqstm1, Srek1ip1, Synj2, Tbc1d15, Thap11, Tmt1b, Trappc8, Trim16, Tsc22d3, Tshz1, Uba6, Uevld, Ulk2, Uqcrb, Veph1, Vrk2,
Xrn1, Zdhhc14

Gene list: Genes Down-Regulated In HD Neurons Treated With ZFP-A Vs Control GSE127821
Study: GSE127821
